CPC006 MCF7 24H-sid 26681509-88.8
Homo sapiens, Enrichr library LINCS L1000 Chem Pert

Set type: genes differentially expressed after treatment with a drug or compound
Resource: https://clue.io/

Up-regulated or higher (79):
- ADH5 (alcohol dehydrogenase 5 (class III), chi polypeptide)
- AFF1 (ALF transcription elongation factor 1)
- AKIRIN2-AS1
- AKR1A1 (aldo-keto reductase family 1 member A1)
- ANKRD12 (ankyrin repeat domain 12)
- ANXA2P1 (annexin A2 pseudogene 1)
- APBB2 (amyloid beta precursor protein binding family B member 2)
- APMAP (adipocyte plasma membrane associated protein)
- BNC2 (basonuclin zinc finger protein 2)
- C6orf62 (chromosome 6 open reading frame 62)
- CACFD1 (calcium channel flower domain containing 1)
- CALM1 (calmodulin 1)
- CASKIN2 (CASK interacting protein 2)
- CBLL1 (Cbl proto-oncogene like 1)
- CCL5 (C-C motif chemokine ligand 5)
- CD81 (CD81 molecule)
- CDC14B (cell division cycle 14B)
- CDC20 (cell division cycle 20)
- CDHR1 (cadherin related family member 1)
- CDK10 (cyclin dependent kinase 10)
- CHAC1 (ChaC glutathione specific gamma-glutamylcyclotransferase 1)
- CLCN3 (Cl-/H+ antiporter 3)
- CLN3 (CLN3 lysosomal/endosomal transmembrane protein, battenin)
- CTNNAL1 (catenin alpha like 1)
- CYSLTR2 (cysteinyl leukotriene receptor 2)
- DDX31 (DEAD-box helicase 31)
- DNMT1 (DNA methyltransferase 1)
- DYNC1LI2 (dynein cytoplasmic 1 light intermediate chain 2)
- ECEL1 (endothelin converting enzyme like 1)
- EFCAB11 (EF-hand calcium binding domain 11)
- EHMT1 (euchromatic histone lysine methyltransferase 1)
- ENPP1 (ectonucleotide pyrophosphatase/phosphodiesterase 1)
- EP300 (EP300 lysine acetyltransferase)
- EPAS1 (endothelial PAS domain protein 1)
- ERGIC3 (ERGIC and golgi 3)
- ERLIN1 (ER lipid raft associated 1)
- FBXO9 (F-box protein 9)
- FRYL (FRY like transcription coactivator)
- GCLC (glutamate-cysteine ligase catalytic subunit)
- GGCX (gamma-glutamyl carboxylase)
- GNG5 (G protein subunit gamma 5)
- GRM1 (glutamate metabotropic receptor 1)
- H2BC8 (H2B clustered histone 8)
- HLA-DRA (major histocompatibility complex, class II, DR alpha)
- HSPH1 (heat shock protein family H (Hsp110) member 1)
- INF2 (inverted formin 2)
- INO80B (INO80 complex subunit B)
- ITGA2 (integrin subunit alpha 2)
- ITM2B (integral membrane protein 2B)
- KLHL27 (kelch like family member 27)
- LOC100170939
- MAPKBP1 (mitogen-activated protein kinase binding protein 1)
- MARCKS (myristoylated alanine rich protein kinase C substrate)
- NCAPD2 (non-SMC condensin I complex subunit D2)
- NOC2L (NOC2 like nucleolar associated transcriptional repressor)
- NOTCH1 (notch receptor 1)
- NPAS1 (neuronal PAS domain protein 1)
- NPRL3 (NPR3 like, GATOR1 complex subunit)
- OGFRL1 (opioid growth factor receptor like 1)
- PGAM1 (phosphoglycerate mutase 1)
- PGGT1B (protein geranylgeranyltransferase type I subunit beta)
- PIGF (phosphatidylinositol glycan anchor biosynthesis class F)
- PLA2G2E (phospholipase A2 group IIE)
- PLPBP (pyridoxal phosphate binding protein)
- PRDM10 (PR/SET domain 10)
- PRDM16 (PR/SET domain 16)
- PROS1 (protein S)
- RAD50 (RAD50 double strand break repair protein)
- RBM6 (RNA binding motif protein 6)
- RPAP1 (RNA polymerase II associated protein 1)
- RPS6KB1 (ribosomal protein S6 kinase B1)
- SIGLEC8 (sialic acid binding Ig like lectin 8)
- SMC1A (structural maintenance of chromosomes 1A)
- SYNGR3 (synaptogyrin 3)
- TJAP1 (tight junction associated protein 1)
- TMEM230 (transmembrane protein 230)
- TMEM258 (transmembrane protein 258)
- USP14 (ubiquitin specific peptidase 14)
- ZXDB (zinc finger X-linked duplicated B)

Down-regulated or lower (45):
CDKL5, NET1, GUCY1A2, CMA1, BHMT2, EED, SIRAL2, DAXX, TIMM17B, STAT5B, CNIH1, ATP8B4, ZNF839, GABBR1, AMD1, EIF4EBP1, ABCD1, BBS4, ACTR5, STX4, CAPN9, BTN3A1, IFNA2, DOK4, CDK7,
DDOST, ARHGAP33, CDC16, H2AC6, ST3GAL5, ALDH6A1, CHD7, PIN1, FLJ11292, ARL1, HBB, OXCT1, ZNF821, CNOT4, WASF3, CD84, GRK3, GABRG2, KIFBP, WIPF2
